CRCGN014_HEPG2_3H:K04
Homo sapiens, Harmonizome dataset Carcinogenome Chemical Perturbation Carcinogenicity Signatures

hc yellow 4 40.0 um perturbation at 3 h in HEPG2 (Carcinogenome)

Set type: small molecule perturbation
Association: gene-small molecule perturbation associations by differential expression of gene following small molecule perturbation
Measurement: gene expression by L1000 assay

Increased expression (21):
- PPARG (peroxisome proliferator activated receptor gamma)
- NUDT9 (nudix hydrolase 9)
- GPER1 (G protein-coupled estrogen receptor 1)
- NR1H2 (nuclear receptor subfamily 1 group H member 2)
- INPP4B (inositol polyphosphate-4-phosphatase type II B)
- SMARCD2 (SWI/SNF related BAF chromatin remodeling complex subunit D2)
- RRS1 (regulator of ribosome synthesis 1)
- C2CD2 (C2 calcium dependent domain containing 2)
- GPATCH8 (G-patch domain containing 8)
- CCNF (cyclin F)
- TPD52L2 (TPD52 like 2)
- CXCL2 (C-X-C motif chemokine ligand 2)
- VPS28 (VPS28 subunit of ESCRT-I)
- INTS8 (integrator complex subunit 8)
- TSTD2 (thiosulfate sulfurtransferase like domain containing 2)
- NOSIP (nitric oxide synthase interacting protein)
- TIGAR (TP53 induced glycolysis regulatory phosphatase)
- RSPH10B2 (radial spoke head 10 homolog B2)
- TEX10 (testis expressed 10)
- NOL8 (nucleolar protein 8)
- GID8 (GID complex subunit 8 homolog)

Decreased expression (76):
- IARS2 (isoleucyl-tRNA synthetase 2, mitochondrial)
- ZNF586 (zinc finger protein 586)
- CDC20 (cell division cycle 20)
- GNAS (GNAS complex locus)
- PEG10 (paternally expressed 10)
- TLR4 (toll like receptor 4)
- MAPK13 (mitogen-activated protein kinase 13)
- VAT1 (vesicle amine transport 1)
- EGF (epidermal growth factor)
- ZNF141 (zinc finger protein 141)
- SLC6A16 (solute carrier family 6 member 16)
- ZNF132 (zinc finger protein 132)
- ZFY (zinc finger protein Y-linked)
- ZNF345 (zinc finger protein 345)
- PLAAT1 (phospholipase A and acyltransferase 1)
- RAB30 (RAB30, member RAS oncogene family)
- ZNF471 (zinc finger protein 471)
- ZNF780A (zinc finger protein 780A)
- KPNA5 (karyopherin subunit alpha 5)
- ZNF287 (zinc finger protein 287)
- WDR7 (WD repeat domain 7)
- ZNF10 (zinc finger protein 10)
- HMGCS1 (3-hydroxy-3-methylglutaryl-CoA synthase 1)
- SLC30A4 (solute carrier family 30 member 4)
- SLC8A2 (solute carrier family 8 member A2)
- PEX5L (peroxisomal biogenesis factor 5 like)
- UBQLN3 (ubiquilin 3)
- ZNF675 (zinc finger protein 675)
- LATS1 (large tumor suppressor kinase 1)
- PCDHB8 (protocadherin beta 8)
- PCDHGA1 (protocadherin gamma subfamily A, 1)
- ZKSCAN8 (zinc finger with KRAB and SCAN domains 8)
- ZNF550 (zinc finger protein 550)
- DOCK1 (dedicator of cytokinesis 1)
- PPM1E (protein phosphatase, Mg2+/Mn2+ dependent 1E)
- PACS1 (phosphofurin acidic cluster sorting protein 1)
- ABCA4 (ATP binding cassette subfamily A member 4)
- ZNF85 (zinc finger protein 85)
- DNAJC28 (DnaJ heat shock protein family (Hsp40) member C28)
- SCN2A (sodium voltage-gated channel alpha subunit 2)
- STXBP5L (syntaxin binding protein 5L)
- CCDC121 (coiled-coil domain containing 121)
- NEUROD4 (neuronal differentiation 4)
- KMT2D (lysine methyltransferase 2D)
- ST14 (ST14 transmembrane serine protease matriptase)
- ZNF460 (zinc finger protein 460)
- CEP97 (centrosomal protein 97)
- ERV3-1-ZNF117 (ERV3-1-ZNF117 readthrough)
- GABRA2 (gamma-aminobutyric acid type A receptor subunit alpha2)
- PLA2R1 (phospholipase A2 receptor 1)
- PLCL1 (phospholipase C like 1 (inactive))
- ZFP69B (ZFP69 zinc finger protein B)
- ZNF549 (zinc finger protein 549)
- TAF4B (TATA-box binding protein associated factor 4b)
- ZNF155 (zinc finger protein 155)
- GOT2 (glutamic-oxaloacetic transaminase 2)
- RASSF8 (Ras association domain family member 8)
- ZNF254 (zinc finger protein 254)
- TFAP2A (transcription factor AP-2 alpha)
- ST8SIA3 (ST8 alpha-N-acetyl-neuraminide alpha-2,8-sialyltransferase 3)
- TSBP1 (testis expressed basic protein 1)
- NDST4 (N-deacetylase and N-sulfotransferase 4)
- SIM1 (SIM bHLH transcription factor 1)
- OR10J1 (olfactory receptor family 10 subfamily J member 1)
- ZNF253 (zinc finger protein 253)
- ATP8B3 (ATPase phospholipid transporting 8B3)
- PEDS1 (plasmanylethanolamine desaturase 1)
- MAGEB4 (MAGE family member B4)
- PTGFR (prostaglandin F receptor)
- CCDC86 (coiled-coil domain containing 86)
- PDE12 (phosphodiesterase 12)
- BMP10 (bone morphogenetic protein 10)
- ZFP2 (ZFP2 zinc finger protein)
- ZNF544 (zinc finger protein 544)
- ARHGEF38 (Rho guanine nucleotide exchange factor 38)
- PTPRK (protein tyrosine phosphatase receptor type K)
